GSE60691 2 V 3 GLUTAMINE MOUSE
Mus musculus, Enrichr library RummaGEO DrugPerturbations 2025

Study: GSE60691
Set type: genes differentially expressed after treatment with a drug or compound
Resource: https://rummageo.com/

Up-regulated or higher (1476):
Ints14, Abcb10, Klf13, Tspan13, Pum1, Eif4ebp1, Cct2, Cfap20dc, Mettl21a, Dhx36, Cfap36, Morf4l2, Rgs12, Prnp, Supt3, Fbxl15, Fkbp14, Tceal1, Vegfd, Rab33b, Nuak1, Tmem131l, Dbnl, Nod1, Trmt1l,
Lyrm2, Ppp1r10, Ppard, Arhgap12, Ccny, Golga3, Ankrd50, Polr3e, Mlip, Sub1, Cbx4, Chordc1, Klhl24, Brpf3, Gpbp1l1, Lims1, Lgmn, Cct7, Tceal5, Reps2, Arl16, Ncoa5, Tbc1d31, Irgq, Apbb1,
Spc25, Cbx8, Cask, Zcchc2, Septin2, Kdm1a, Mapk1, Mbtd1, Ppm1f, Gpat3, Rbm39, Arhgef25, Ptpn23, Ctnna1, Tmem117, Cdc42bpg, Rnf216, Wsb1, Eif2ak2, Ccnl2, Slc17a8, Copg1, Chmp7, Aggf1, Skic2,
Panx1, Klhl2, Neil2, Srek1, Rhno1, Exoc2, Ppp2r1a, Kcnv2, Hacl1, Cstf2t, Galnt11, Stk39, Hspa14, Agps, SLC35E2B, Txlna, Bbx, Nol6, Cacng4, Ints4, Snap47, Me3, ZNF292, Rnf122, Sqstm1,
Gart, Osbpl11, Rnf144b, Rela, Cpped1, Ddx49, Aff1, Gdf1, Ss18, Nup98, Lmbrd2, Otud7b, Vwa8, Galk2, Hnrnpc, Rangap1, Yrdc, Qng1, Eif3d, Tmem86b, Alox8, Vcl, Map3k2, Rbbp8, Psmd13,
Desi1, Reps1, Nxf1, Cttn, Tubb4b, Gas6, Braf, Pcgf3, Atp9a, Thoc2, Dnal1, Tprg1l, Zfp219, Dmxl2, Etnk1, Ugcg, Flrt1, Ess2, Nav2, Ppp1r8, Mis12, Pcsk7, Tmtc3, Ppfibp1, Stau1,
Apeh, Arl13a, Vsig10l, Zfp516, Rps6ka6, Nlgn2, Arl5a, Dstyk, Mlxipl, Med28, Son, Chd4, Plb1, Rps27a, Borcs7, Commd4, Mthfd1, Pdcd6ip, Flii, Grb10, Ap1g2, Rab11b, Atxn10, Map4k5, Dusp3,
Prkx, Dlg5, Sin3b, Zfc3h1, Plagl1, Coq8b, Tmtc4, Capza1, Armcx6, Prpf18, Tle3, Med13, Npepps, Prob1, Cd2bp2, Shq1, Ddx41, Otud5, Tbc1d5, Ube2q1, Alpk1, Wdr82, Pmm1, Mettl6, Cdhr5,
Zswim6, Ddx11, Abca5, Sox4, Rabggta, Baz2b, Camsap2, Cyp46a1, Kctd7, Birc2, KIAA0408, Xxylt1, Acot8, Pou3f2, TP63, Cul9, Bend7, St6galnac4, Clk4, Tet2, Washc3, Ralgapa1, Trmt5, Utp11, Hoxc13,
Csrp1, Vta1, Agpat5, Mettl26, Sdc4, Peli1, Uqcc5, Cdk17, Errfi1, Bmp2k, Fbxo33, Pnpla6, Fbxo47, Samd7, Cmtm8, Baz1a, Tcf12, Pmvk, Cavin4, Klhl9, Glyr1, Tcp1, Dctn3, Phactr4, Clk1,
Brd4, Gtf3c2, Dhdh, Ddx5, R3hcc1l, Rapgefl1, Tnfrsf12a, Cpne3, Rad51d, Pgpep1l, Mybbp1a, Ube2o, Man1b1, Fam168b, Ccm2, Itsn2, Slc7a5, Rftn1, Clcn4, Tmem191, Bmpr2, Frk, Nisch, Stat3, Cyth2,
Mab21l1, Nucleolin, Atp6v1e1, Mboat7, L3mbtl3, Pigbos1, Mip, Tmem184c, Nelfb, Hspa1a, Snx12, Gabrr1, Wdpcp, Ncoa1, Fbxo30, Rbbp6, Gtf2a1, Snapc3, Pkhd1, Acsl4, Anapc16, Phlda1, Gigyf2, Actr3, Abcf3,
Ier3, Vps51, Fgfr1, Capns1, Nbdy, Bcl7b, Ralgps1, Syn2, Tceal8, Slc15a4, Cog8, Elk4, Ttc8, Prepl, Fntb, Prpf3, Ywhah, Sf3b1, Socs4, Wwtr1, Smarca2, Cib1, Wasl, Lnpep, Ypel3,
Hsp90ab1, Ube2z, Slc35g1, Evi5, Sesn1, Eif4h, Nono, Pbx1, Slc4a7, Fkbp15, Slc20a1, Zfp697, Urm1, Pts, Rubcn, Rbm8a, Cct8, Top2b, Pi4kb, Ccdc159, Lonp2, Med30, Sbno2, Nmt1, Ndrg3,
Mxd4, Pkn1, Cox19, Zfp37, Taf13, Rc3h1, Bcl2l11, Mpdz, Ahcyl2, Tmbim6, Crem, Egf, Anxa7, Atp11b, Strn4, Rab3gap2, Natd1, Vps16, Ift52, Pank1, Efr3a, Cirsr, Igsf1, Smim11, Pak2,
Dnajc14, Farsa, Nup133, Psmd1, Fbh1, Isyna1, Mark2, Srsf2, Aak1, Ndn, Wipi2, Prep, Xpnpep1, Map3k5, Cdk7, Kdm4b, Cpt1a, Akip1, Aebp2, Chrnb2, Zfr2, Maml3, Zfyve27, Dcps, Palld,
Eftud2, Papolg, Eya4, Pikfyve, Nup35, Ube4b, Mettl8, Rnf215, Ctnnb1, Hsbp1, Phc3, Efhc2, Ankrd12, H2ac25, Slc49a4, Nkiras2, Gtpbp6, Pex16, Gnl1, Arl15, Mindy2, Iba57, Slx9, Btbd1, Dhx32,
Snx25, Slc9a1, Uhrf1, Ggact, Arhgef12, Ttf2, Stk38, Atxn7l3, As3mt, Kcnrg, Pycr3, Sap30, Chtf8, Emsy, Arf1, Aspscr1, Vps39, Gnb2, Trim25, Rfx5, Glod4, Gsc, Cct4, Naf1, Fbxo28,
Enkur, Lsamp, Kif16b, Cdk4, Fam120c, Ciz1, Atg16l2, Gpr52, Rmi1, Tfap2e, Cacnb4, Ift43, Echdc3, Jup, Abhd4, Frmd6, Lman2l, Capn2, Sgk3, Commd9, Ints9, Atp11c, Hif3a, Edem2, Copa,
Tmem114, Dop1a, Tcta, Dhx38, Tra2a, Vgll3, Midn, Trpc4ap, Lmna, Pard3, Stx5a, Ube2s, Pcnx3, Maged1, Aig1, Fam168a, Prr32, Slc2a5, Ube2w, Ralbp1, Khsrp, Gatd1, Pes1, Mtmr12, Med11,
Hipk1, Tgfb3, Whrn, Dennd5b, Eif3b, Dpp8, Hacl2, Stam2, Tle4, Dyrk4, Dpp6, Abcd3, Aste1, Mapre3, Cldn2, Ankrd17, Cyb5r2, Ptprd, Furin, Asl, Srsf11, Mcrip1, Dusp16, Lrrc41, Sugp1,
Lta4h, Smarcc1, Add1, Arid5b, Nupr2, Bcar1, Zfp800, Adgrl2, N4bp2, Lmnb2, Ccar1, 2900026A02Rik, Utp14a, Focad, Copb1, Stx12, Clptm1l, Rtkn2, Foxo3, Kras, C6, Actr2, Aars1, Hoxc11, Cimip2b,
Tmem71, Plekhf1, Tmem140, Scml4, Nfe2l1, Atat1, Lrba, IFI27L2, Rbm28, Ppia, Sart1, Tmem183a, Dlgap4, Peg10, Erbin, Aldh18a1, Tmub2, Lmo7, Ctu2, Atf6b, Vash1, G3bp1, Crppa, Med26, Eda2r,
Tnfrsf19, Nlgn1, Gpr137, Rpl5, Map1lc3b, Psmd4, Akap6, Zbed3, Gprasp3, Pak4, Pip4k2c, Dr1, Naaladl2, Sfpq, Uggt1, Jmy, Smc1a, Csgalnact2, Tbcd, Cstl1, Ttc12, Bcl10, Acacb, Afmid, Slc7a1,
Meak7, Kcng1, Gprasp1, Stpg4, Stat5a, Akap13, Tacc2, Kdm5b, Cnksr3, Zfpm2, Clock, Vps54, Pard3b, Surf1, Vps33b, Manba, Armcx1, Ylpm1, Nckap1, ZNF221, Cbr1, Gprasp2, Cdk9, Tent5c, Dhx9,
Nwd1, Slc35f4, Atp2c1, Plekha5, Sap30bp, Klhl30, Slc60a1, Ccdc22, Smarcal1, Lipc, Cabin1, Fnbp4, Xrcc4, Tsc22d1, Lamtor5, Snrnp70, Man2c1, Iws1, Riok2, Trim41, Slc35a1, Taok1, Sec23ip, Luc7l3, Ubqln2,
Dync1li2, Csnk1d, Sphk2, Kdm4c, Gmps, Ccdc97, Nr1h3, Raf1, Ccno, Zfpl1, Tasor, Cbfa2t2, Ociad1, Calcoco1, Slc6a4, Runx1, Usp54, Get4, Tesmin, Arf5, Tlnrd1, Sacs, Cdc42, Abtb3, Ap3s2,
Acox3, Rrp1, Cpsf7, Mapre1, Nsd2, Cd82, Plekha3, Pcnx1, Kpna4, Ppme1, Fbxw9, Max, Maged2, Ascc2, Gabpa, Bex2, Kbtbd2, Chrna1, Il12a, Hmgb3, Ipo8, Ccdc134, Pkn2, Tmem128, Slc25a32,
Pole4, Xrn1, Zc3h12c, Rsf1, Dock7, Ppp1r37, Ankib1, Tcp11l1, Wdr13, Mef2c, Cfdp1, Zscan20, Cdc45, Dcaf13, Tbrg1, Ppfibp2, Man1a2, Ints3, Eif3m, Ampd3, Osbpl8, Skp1, Hnrnpa0, Nfkb2, Tmcc2,
Ap2b1, Fam53c, Bsdc1, Dhx57, Fkbp5, Hsp90aa1, Btg1, Bri3, Itm2c, Zfp512, Atp13a5, Nkx3-1, Rapsn, Ctf1, Nus1, Bcar3, Suco, Bloc1s3, Gnl3l, Hltf, Emx2, Plekhm2, Sec62, Ppp1r35, Ppp1r15a, Mroh1,
Cpq, Ints6, Hnrnpm, Slc25a36, Syap1, Col7a1, Depp1, Arhgap35, Elp2, Sertad2, Ppp1r14b, Cul1, Elp4, Fbxw8, Uba1, Pmepa1, Psmd3, Abi2, Hexim1, Arid1a, Taf2, Wdfy3, Snx4, Bbs1, Vps53,
Kdm4a, Vamp2, Armcx4, Arpc4, Armcx2, Sf3a2, Susd6, Tgif1, Paf1, Tm9sf3, A1bg, Tbcb, Exoc4, Sox12, Scin, Mettl9, Shroom3, Pcbd1, Luc7l, Aagab, Ciao2b, LTO1, Arhgap15, Vps29, Tspan17,
Ppp2r5c, Ifi35, Fto, Pkp2, Tmem181a, Pogz, Ocel1, Ppp1r12a, Espnl, Derl3, Immp2l, Insr, Tmem43, Rbm5, Chmp2b, Hp1bp3, Tcp11l2, Nars1, Scfd2, Hoxa10, Ckap4, Tmx3, Bcl2l2, Larp7, Uvrag,
Nub1, Snrnp200, Slc38a2, Tor2a, Nbr1, Trafd1, Csnk1g3, Dpyd, Fbxo10, Ctc1, Ammecr1l, Prkaa1, St13, Pip5k1a, Adck2, Mpzl3, Ctnnbl1, Slc4a2, Zc3h11a, Serinc3, Ttll12, Arfgap3, Hgsnat, Zc3h3, Slc35f5,
Ptar1, Nbea, Mfsd11, Relch, Prr7, Megf8, Ttbk2, Cog5, Eif5a2, Ltbp3, Tbc1d22a, Klhl18, Polr3b, Tsg101, Gm21992, Dpp3, Nqo2, Ttc13, Pias3, Snx24, Vps26c, Ripor1, Txnl1, Caml, Ypel2,
Trappc12, Edrf1, Ssrp1, Rnf2, Slc1a1, Sytl2, Ucn2, Rrp12, Lix1, Mars1, Pxn, Edc4, Xab2, Cic, Zc3h12b, Far1, Morc4, Klhl12, Ykt6, Socs7, Crkl, Ercc4, Lrrc8b, Arln, Mbtps1,
Setx, Arfip1, Rexo5, Bicd2, Ankrd10, Mindy3, Chpf2, Atp6v1h, Pdia4, Neo1, Lin7c, Kdm5c, Tbcel, Marchf8, Akirin2, Cyp19a1, Gfra1, Shkbp1, Setd5, Cdc27, Ccnq, Eif4a3, Prkacb, Tanc2, Gsk3b,
Palmd, Fbxo42, ZNF251, Xrn2, Iqsec3, Sec13, Btrc, Chkb, Satb2, Srebf2, Ostf1, Rhoa, Smc3, Bloc1s4, TP53BP2, Crlf2, Bad, Sars1, Atp1a1, Sppl2a, Rbm42, Scel, Crk, Taf15, Plekha1,
Stip1, Rsl1d1, Tdrd7, Cpd, Srsf4, Ahcy, Ermp1, Ddb1, Sycp2l, Filip1, Commd6, Nfrkb, Arhgef17, Dennd5a, Pbx3, Gsr, Vps37c, Dnajb4, Klf16, Zcchc7, Impdh1, Npas3, Opcml, Dcaf12, Wdr59,
Jmjd1c, Dlx1, Ing4, Nedd4l, Gmds, Mafk, Ube2h, Tbl1xr1, Ttr, Tshz1, Sh3rf3, Aff4, Inafm1, Csnk2a2, B3glct, Synrg, Adcy2, E2f2, Foxo1, Tead4, Tubgcp4, Nudt18, Ubxn7, Rhou, Hsph1,
Dis3l2, Spns1, Rnf181, Bag3, Akr1b1, Coprs, Zfp704, Bcl11b, Polr1d, Clint1, Fadd, Comt, Zzef1, Auts2, Ncoa2, Dok4, Naa11, Becn1, Pfkl, Lysmd3, Golga2, C2cd5, Hgs, Edem3, Nfe2l2,
Napb, Hnrnpul2, Acbd3, Kif3c, Tut1, Fus, Dnajc3, Ier5, Kidins220, Zdbf2, Txlng, Naa30, Fbxl19, Mttp, Skap2, Diaph1, Ggt7, Zdhhc17, Ddx54, Trappc14, Tars1, Tle6, Miga1, Nt5c, Atxn2l,
Slc39a7, Hdac6, Camk2d, Eif2b4, Fam13b, Tubgcp3, Atrn, Anapc2, Rars1, Zfp277, Dsn1, Plk4, Pcdh7, Traf3ip3, Casd1, Spats2, Parpbp, Cacybp, Wdr26, Bltp3a, Mepce, Otud1, Itgb6, Napg, Hcn4,
Zfr, Armcx3, Steap1, Exoc8, Ppp1r9a, Stom, Galnt17, Tent4a, Mkrn1, Nat10, Igdcc4, Leng9, Ccnt1, Zfp326, Ncbp2, Nucks1, Ddo, Lrrc58, Pdzd8, SIAH1, Donson, Scfd1, Ranbp10, Dmrt2, Ext1,
Dipk2a, Igfbp2, Trib1, Top3b, Ehd1, Hes6, Nfil3, Ubap1, Cdh16, Rrm2b, Dnmt1, Hmgn5, Ist1, Hoxc6, Ube3c, Zc3h7a, Golm2, Gdi1, Tmem203, Sctr, Lrp4, Cog1, Rbm14, Alg14, Stoml1,
Cspp1, Aida, Smg7, Ggh, Ythdf2, Tjap1, Pnkp, Nap1l3, Cpsf1, Ik, Lrch3, Slc37a3, Rusc1, Ogfr, Stx6, Rcor1, Heatr5b, Pet100, Nup88, Slc39a9, Cyfip1, Tiprl, Ttc39b, Elmo3, Dync1i2,
Ubxn4, Pten, Tep1, Rab13, Zdhhc12, Mta2, Cndp2, Btbd9, Rap2a, Mapk8ip3, Ell2, Cnot2, Spryd7, Pbrm1, Plcg1, SGO2, Foxp4, Cct3, Cramp1, Ring1, Septin10, Vcpip1, Rbfox3, Dok5, Kank1, Pafah1b2,
B4galt5, Brwd3, Ten1, Cand1, Zdhhc13, Serpina12, Supt6, Aox1, Naa35, E2f3, Fsd1l, Pskh1, Ap3b1, Prmt2, Crtc1, Septin7, Hnrnpu, Ilf3, Rad52, Rgl3, Lgals1, Myd88, Frs3, Chsy1, KIAA1217,
Psmd8, Ankrd13a, Plin2, Zmat3, Vps35l, Rpl22, Dnajc18, Prpf6, Msantd4, Rnf4, Trim72, Snx7, Lysmd4, Map1s, Slf2, Foxp2, Ticam1, Arl4c, Atp6v1g2, Crebbp, Jak1, Zbtb10, Faap20, Cdc5l, Tmem127,
Ap1s2, Dcaf7, Pir, Asxl2, Dtd1, Ube2j1, Appbp2, Epc1, Eif4e2, Pabpc5, Rock1, Hsd17b4, Ywhab, Snx2, Hnrnph2, Dusp8, Atosb, Gpc4, Fig4, Tigd5, Cenpb, Cds2, Wwc2, Fgd4, Sesn3,
Col4a5, Prpf31, Rab6a, Minpp1, Cmtr1, Zswim8, Mtm1, S100a13, Ckap5, Spdef, Bpnt1, Sirt1, Pign, Trim11, Zc3h13, Kmt5b, Tomm34, Paxx, Nudt16, Gpbp1, Acin1, Brat1, Abi3bp, Cdc23, Csad,
Kat2b, Nnt, Eml2, Agpat3, Borcs6, Ogt, Dazap2, Atic, Vps26a, Acss3, Ehd3, Neurl4, Zeb1, Chd1, Mettl25b, Tacc1, Hspa8, Tstd2, Med27, Cuedc2, Anapc1, Traf7, Gabbr1, Ptdss2, Ap3d1,
Eif2a, Cggbp1, Musk, Rasa1, Glt8d1, Glo1, Dhrs7, Stum, Tmem234, Pja1, Hip1r, Ctr9, Aco1, Ccnd3, Dusp11, Zcchc24, Blmh, Jam3, Rnf44, Tjp2, Kansl1, Pinlyp, Myh7b, Gmcl1, Nf1,
Baalc, Hoxa5, Dhx33, Coro7, Calcr, Tlr4, Cldn9, Arhgef1, Bmal1, Ammecr1, Ppp1r13b, Gna13, Abi1, Capn6, Anxa6, Sec23b, Arvcf, Mafg, Eid1, Zfp335, Fbxo38, Snd1, Srsf3, Dpagt1, Map4,
Rusc2, Gcn1, Lpin3, Zfp513, Gnai2, Cux1, Cdkn1a, Gdap2, Gmppa, Micu2, Ect2, Zhx3, Tsnaxip1, Ttc28, Cdc42bpa, Senp5, Tmem167b, Zbtb43, Terf2ip, Rint1, Eda, Usp11, Satb1, Synj2, Dclre1c,
Arel1, Dedd2, Pum3, Nploc4, Fuca1, Sumo2, Ormdl3, Arhgdia, Lzic, Tbl3, Eif3l, Tbce, Nhsl1, Rab35, Zfp622, Trim33, Mtpn, Virma, Ncbp3, Rab11fip3, Gosr1, Chrdl2, Fam135a, Psmb1, Wbp4,
Ccr4, Mapt, Rbm10, Irf3, Efl1, Fam13c, Chmp1a, Sft2d1, Sel1l, Plxna2, Wdr45, Usp22, Jund, Ypel1, Cep170, Copb2, Ncoa4, Vcp, Spart, Kdelr2, Slit3, Plaa, Qsox1, Rnh1, Polr2a,
Stambp, Tcaf1, Tbc1d8b, Mrps12, Tmem47, Atp6v1g1, Cutc, Rps6ka4, Tpp2, Tspo, Shf, Pibf1, Marchf9, Sacm1l, Ahcyl1, Nfia, Arhgap44, Carmil1, Phf10, Rmdn2, Prox1, Vwa7, Eid2b, Stk4, Zbtb20,
Gypc, Ddx17, Wdfy1, Irx5, Tmem139, Sh2d4a, Rlim, Asb1, Cand2, Zdhhc1, Wbp2, Dysf, Siah2, Cdk10, Vipr1, Tmem14a, Crybb3, Brox, Tbck, Pik3ca, Hnrnpl, Rtn3, Gab2, Mlh3
